# CPC008 A549 6H-BRD-K54687541-10.0

Organism: Homo sapiens
Source: Enrichr library LINCS L1000 Chem Pert
Set type: genes differentially expressed after treatment with a drug or compound
Resource: https://clue.io/

Up-regulated or higher (104):
AHCYL2, AOX1, APOA1, ATF4, ATF5, ATOSB, ATP2A3, ATP2B3, BCKDK, BCL10, C6orf62, CCDC91, CNOT3, CNOT8, COPS7B, COPS8, CPOX, CXCL2, CYP2E1, DEGS1, DKFZP434A062, DLEC1, DPF2, EHD2, FERMT2,
FN1, FOXN1, FYN, GAPDH, GOLGA1, GULP1, H2AC11, HEATR1, HLTF, HMBS, HUNK, HUS1, IDUA, IFI44L, IFT81, IGKC, IL12A, INHBE, INTS9, INVS, IPO7, IQGAP1, ITCH, ITGA2, ITGA2B,
ITGB3, KAZALD1, KCND3, KCNJ12, KCNQ1DN, KRIT1, KRT19P2, KRT5, LAMA2, LARP1, LEPR, LHCGR, LILRB3, LOC100508797, LONP2, LPCAT4, MAP4K5, NAP1L1, NCR1, NEU2, NOX1, NPAS2, NPHP4, NPR2, NR0B1,
NR0B2, NRP1, NRP2, OGT, OPLAH, OTUB1, PDLIM4, POLR2I, PRL, PTPN21, RETREG2, RNF34, SHTN1, SYNRG, TADA3, TAF4B, TAF6, TAPBPL, TBC1D1, TCF12, TGM3, TM4SF1, TRAM2, WWOX, ZKSCAN4,
ZNF16, ZNF329, ZNF821, ZNF83

Down-regulated or lower (102):
- ABHD6 (abhydrolase domain containing 6, acylglycerol lipase)
- ADCY2 (adenylate cyclase 2)
- ADCY3 (adenylate cyclase 3)
- ADIPOR2 (adiponectin receptor 2)
- ADM (adrenomedullin)
- ADNP (activity dependent neuroprotector homeobox)
- ADO (2-aminoethanethiol dioxygenase)
- ALCAM (activated leukocyte cell adhesion molecule)
- ALDH3A2 (aldehyde dehydrogenase 3 family member A2)
- ALG12 (ALG12 alpha-1,6-mannosyltransferase)
- ALG5 (ALG5 dolichyl-phosphate beta-glucosyltransferase)
- AMBN (ameloblastin)
- ANKLE2 (ankyrin repeat and LEM domain containing 2)
- ANKRD10 (ankyrin repeat domain 10)
- APLP2 (amyloid beta precursor like protein 2)
- APPBP2 (amyloid beta precursor protein binding protein 2)
- ARTN (artemin)
- ATP6V1D (ATPase H+ transporting V1 subunit D)
- BMP15 (bone morphogenetic protein 15)
- BMP4 (bone morphogenetic protein 4)
- CALM1 (calmodulin 1)
- CAMSAP2 (calmodulin regulated spectrin associated protein family member 2)
- CANT1 (calcium activated nucleotidase 1)
- CASP3 (caspase 3)
- CCDC28A (coiled-coil domain containing 28A)
- CCDC28B (coiled-coil domain containing 28B)
- CCDC40 (coiled-coil domain 40 molecular ruler complex subunit)
- CCL13 (C-C motif chemokine ligand 13)
- CEBPB (CCAAT enhancer binding protein beta)
- CEP164 (centrosomal protein 164)
- CEP83 (centrosomal protein 83)
- CEP85 (centrosomal protein 85)
- CHD3 (chromodomain helicase DNA binding protein 3)
- COG7 (component of oligomeric golgi complex 7)
- CPT2 (carnitine palmitoyltransferase 2)
- CRYZ (crystallin zeta)
- CTTN (cortactin)
- CX3CR1 (C-X3-C motif chemokine receptor 1)
- DCT (dopachrome tautomerase)
- DDX3X (DEAD-box helicase 3 X-linked)
- DDX41 (DEAD-box helicase 41)
- DET1 (DET1 partner of COP1 E3 ubiquitin ligase)
- DIAPH3 (diaphanous related formin 3)
- DKK3 (dickkopf Wnt signaling pathway inhibitor 3)
- DLG5 (discs large MAGUK scaffold protein 5)
- DNAH9 (dynein axonemal heavy chain 9)
- DNAI1 (dynein axonemal intermediate chain 1)
- DNAJC16 (DnaJ heat shock protein family (Hsp40) member C16)
- DNAJC8 (DnaJ heat shock protein family (Hsp40) member C8)
- DSP (desmoplakin)
- DUSP1 (dual specificity phosphatase 1)
- EAPP (E2F associated phosphoprotein)
- EDNRB (endothelin receptor type B)
- EEF1E1 (eukaryotic translation elongation factor 1 epsilon 1)
- EGFR (epidermal growth factor receptor)
- ERG (ETS transcription factor ERG)
- FAM13A (family with sequence similarity 13 member A)
- FBXW12 (F-box and WD repeat domain containing 12)
- FFAR2 (free fatty acid receptor 2)
- FKBP2 (FKBP prolyl isomerase 2)
- FLOT1 (flotillin 1)
- FOXF1 (forkhead box F1)
- FOXO4 (forkhead box O4)
- FPR3 (formyl peptide receptor 3)
- GAS7 (growth arrest specific 7)
- GPR153 (G protein-coupled receptor 153)
- GRIN1 (glutamate ionotropic receptor NMDA type subunit 1)
- GRIN2A (glutamate ionotropic receptor NMDA type subunit 2A)
- H3C8 (H3 clustered histone 8)
- HCG4B (HLA complex group 4B)
- HCN2 (hyperpolarization activated cyclic nucleotide gated potassium and sodium channel 2)
- HDGFL3 (HDGF like 3)
- HELZ (helicase with zinc finger)
- HFE (homeostatic iron regulator)
- HGSNAT (heparan-alpha-glucosaminide N-acetyltransferase)
- HLA-DQB1 (major histocompatibility complex, class II, DQ beta 1)
- HS6ST1 (heparan sulfate 6-O-sulfotransferase 1)
- IDS (iduronate 2-sulfatase)
- IL1B (interleukin 1 beta)
- INPP5D (inositol polyphosphate-5-phosphatase D)
- JPT2 (Jupiter microtubule associated homolog 2)
- KCNJ5 (potassium inwardly rectifying channel subfamily J member 5)
- KDELR2 (KDEL endoplasmic reticulum protein retention receptor 2)
- NFKBIE (NFKB inhibitor epsilon)
- NPRL2 (NPR2 like, GATOR1 complex subunit)
- NR1I2 (nuclear receptor subfamily 1 group I member 2)
- NRAS (NRAS proto-oncogene, GTPase)
- OSGIN1 (oxidative stress induced growth inhibitor 1)
- PCM1 (pericentriolar material 1)
- PIK3R4 (phosphoinositide-3-kinase regulatory subunit 4)
- PPP1R17 (protein phosphatase 1 regulatory subunit 17)
- PRR15L (proline rich 15 like)
- RBM34 (RNA binding motif protein 34)
- RHOV (ras homolog family member V)
- SLC35A1 (solute carrier family 35 member A1)
- SLITRK2 (SLIT and NTRK like family member 2)
- SPR (sepiapterin reductase)
- TFDP1 (transcription factor Dp-1)
- TNFRSF21 (TNF receptor superfamily member 21)
- UBR5 (ubiquitin protein ligase E3 component n-recognin 5)
- WASHC4 (WASH complex subunit 4)
- YWHAQ (tyrosine 3-monooxygenase/tryptophan 5-monooxygenase activation protein theta)
